Organism: Homo sapiens
Source: Harmonizome dataset Carcinogenome Chemical Perturbation Carcinogenicity Signatures
Set type: small molecule perturbation
Association: gene-small molecule perturbation associations by differential expression of gene following small molecule perturbation
Measurement: gene expression by L1000 assay

Increased expression (69):
- ZNF586 (zinc finger protein 586)
- MAMLD1 (mastermind like domain containing 1)
- COMP (cartilage oligomeric matrix protein)
- ZNF134 (zinc finger protein 134)
- ZNF551 (zinc finger protein 551)
- ADO (2-aminoethanethiol dioxygenase)
- FIS1 (fission, mitochondrial 1)
- ZNF197 (zinc finger protein 197)
- GPATCH8 (G-patch domain containing 8)
- ZNF211 (zinc finger protein 211)
- DNAJB2 (DnaJ heat shock protein family (Hsp40) member B2)
- TTC12 (tetratricopeptide repeat domain 12)
- GLB1L (galactosidase beta 1 like)
- GGT5 (gamma-glutamyltransferase 5)
- ZNF195 (zinc finger protein 195)
- ZNF544 (zinc finger protein 544)
- ZNF587B (zinc finger protein 587B)
- ZNF606 (zinc finger protein 606)
- DCAF16 (DDB1 and CUL4 associated factor 16)
- ZNF813 (zinc finger protein 813)
- TIAM1 (TIAM Rac1 associated GEF 1)
- PNPLA4 (patatin like domain 4, phospholipase and triacylglycerol lipase)
- PRR15L (proline rich 15 like)
- HLA-DRA (major histocompatibility complex, class II, DR alpha)
- ZNF331 (zinc finger protein 331)
- SUPV3L1 (Suv3 like RNA helicase)
- TRIM68 (tripartite motif containing 68)
- ZNF304 (zinc finger protein 304)
- KLRC3 (killer cell lectin like receptor C3)
- KRT81 (keratin 81)
- NFATC3 (nuclear factor of activated T cells 3)
- DCAF10 (DDB1 and CUL4 associated factor 10)
- ZNF350 (zinc finger protein 350)
- ZNF329 (zinc finger protein 329)
- SLC27A3 (solute carrier family 27 member 3)
- ZNF562 (zinc finger protein 562)
- ZNF671 (zinc finger protein 671)
- NEIL1 (nei like DNA glycosylase 1)
- TRAPPC2 (trafficking protein particle complex subunit 2)
- FCHO1 (FCH and mu domain containing endocytic adaptor 1)
- FBXO11 (F-box protein 11)
- SMIM41 (small integral membrane protein 41)
- USB1 (U6 snRNA biogenesis phosphodiesterase 1)
- ZNF45 (zinc finger protein 45)
- GINS3 (GINS complex subunit 3)
- PIMREG (PICALM interacting mitotic regulator)
- RNF2 (ring finger protein 2)
- DRC3 (dynein regulatory complex subunit 3)
- CSTF2T (cleavage stimulation factor subunit 2 tau variant)
- MZF1 (myeloid zinc finger 1)
- PPFIBP2 (PPFIB scaffold protein 2)
- FBLN5 (fibulin 5)
- EPS8L2 (EPS8 signaling adaptor L2)
- TUBB4A (tubulin beta 4A class IVa)
- NELL2 (neural EGFL like 2)
- HAUS6 (HAUS augmin like complex subunit 6)
- KBTBD4 (kelch repeat and BTB domain containing 4)
- MNS1 (meiosis specific nuclear structural 1)
- CYP4B1 (cytochrome P450 family 4 subfamily B member 1)
- TAX1BP3 (Tax1 binding protein 3)
- HAPLN2 (hyaluronan and proteoglycan link protein 2)
- EVI2B (ecotropic viral integration site 2B)
- ILKAP (ILK associated serine/threonine phosphatase)
- CORO1A (coronin 1A)
- SPA17 (sperm autoantigenic protein 17)
- PDF (peptide deformylase, mitochondrial)
- EVI2A (ecotropic viral integration site 2A)
- ZNF426 (zinc finger protein 426)
- ITGAM (integrin subunit alpha M)

Decreased expression (36):
DNAJA3, TNIP1, MAPKAPK5, PAM16, TARBP1, TUBB6, CLPX, HMOX2, GDF15, PSMB8, MGRN1, TASOR2, EXOSC4, MAP2K1, CPPED1, MTERF3, SDF4, UBN1, PEX3, LAMC1, MSMO1, HEXB, GPAA1, DECR2, ATP6V0C,
MLST8, FAM216A, TM2D1, PSMA5, TRIM25, DEXI, S100A8, LRRC17, RNF34, HLA-G, GADD45G

Gene list: CRCGN017_MCF10A.WT.HP_24H:K03
edaravone 11.14 um perturbation at 24 h in MCF10A.WT.HP (Carcinogenome)
